MGS258 Human prim myoblast FSHD v healthy GSE26145
Homo sapiens, Enrichr library SysMyo Muscle Gene Sets

Study: GSE26145
Set type: genes differentially expressed in disease samples or models against controls
Resource: http://sys-myo.rhcloud.com/

Down-regulated or lower (11):
- FHIP2A (FHF complex subunit HOOK interacting protein 2A)
- GIT2 (GIT ArfGAP 2)
- PWAR5 (Prader Willi/Angelman region RNA 5)
- RPS6KA2-IT1 (RPS6KA2 intronic transcript 1)
- SNORA17B (small nucleolar RNA, H/ACA box 17B)
- SNORD107 (small nucleolar RNA, C/D box 107)
- SNORD116-28 (small nucleolar RNA, C/D box 116-28)
- SNORD33 (small nucleolar RNA, C/D box 33)
- SNORD57 (small nucleolar RNA, C/D box 57)
- ZNF254 (zinc finger protein 254)
- ZNF638-IT1
